Silenced gene: RBBP7
Species: Homo sapiens
Database: CM4AI KOLF21J CRISPRi Gene Perturbation Atlas, Harmonizome

Up-regulated genes (287):
AARS1, ABCA4, ABHD15, ACAD11, ACSF2, ADAM29, ADAMTS1, ADAP1, ADIG, ADRM1, AKR1C2, ALOXE3, AMIGO3, ANGPTL8, ANKHD1, ANKRD46, ANKRD50, APLN, APOA5, ARHGAP25, ARL11, ARMCX5-GPRASP2, ARR3, ASB9, ASCL5,
ATP6V0D2, B3GNT3, BBS5, BIN2, BRDT, BTNL2, C10orf71, C1orf174, C20orf202, C2CD4A, C2orf80, CACNA1I, CACNA1S, CADM3, CCDC89, CCL25, CCR7, CD274, CD5, CDH10, CDKN2C, CEACAM8, CELA1, CEP295NL, CHST5,
CIAO2B, CIMAP1D, CLCNKA, CLCNKB, COX7A1, CPB1, CPNE6, CRYBB3, CST11, CTSF, CXCL11, CXorf65, CYS1, CYYR1, DBH, DBX2, DGAT2L6, DHFR, DNMT3L, DPF2, DPF3, DVL1, EDN1, EDNRA, EFCAB3,
EIF4E1B, ELFN1, EMX1, ENDOU, EOMES, EPHA10, EPHB3, EPX, ERG28, EVI2A, EXOC1L, FAM221A, FBXL15, FER1L6, FERMT1, FGF9, FITM1, FOSB, FOXC1, FOXN4, FRG2C, FSHR, GATA4, GCNT3, GID8,
GJB1, GJD2, GLS2, GNG13, GOLGA6B, GOLGA6C, GP1BA, GP1BB, GPR25, GPR62, GRAMD1B, GRIA2, GRIN3B, GRIPAP1, GSTA1, GSTT2, GVQW3, H2BC1, H3-5, H3-7, H4C14, HAS1, HBA2, HLA-DOB, HLTF,
HMGB2, HNF1A, HPX, HSD3B7, IDI2, IER2, IER5L, IGFL2, IL12RB1, IL40, IL6, IL9R, INAFM1, INSRR, IRF8, IRX4, ITGAM, JSRP1, KCNA7, KCNE3, KISS1, KLF1, KLK14, KRT78, KRT86,
LCN10, LCN12, LCN15, LHX3, LOC124900192, LOC124904542, LOXL4, LPA, LRATD2, LRIF1, LRRC15, LRRC31, LRRD1, LYZL1, MAMDC4, MAS1, MED15, METTL1, MFAP4, MINDY4B, MIP, MRPL17, MRPL3, MS4A5, MSANTD5,
MTNR1B, MUSK, MYCT1, MYO1A, N4BP2L2, NACA2, NDP, NDST4, NIM1K, NLRP14, NLRP5, NMUR1, NOTCH3, NPIPA6, NR5A1, NUDT18, NXNL1, NXPH4, NYNRIN, OPTC, OR1A1, PAX3, PCDHB13, PCDHGA12, PDE7B,
PDIA5, PDK4, PIEZO1, PIRT, PISD, PIWIL3, PKHD1L1, PLB1, PPIAL4H, PRICKLE4, PRIM1, PROX1, PRR29, PRSS37, PSORS1C1, PTGDR, PTPRF, PVALEF, RAB32, RABEP2, RAMP3, REP15, RERGL, RETREG1, RGSL1,
RHOXF2B, RNF39, ROBO4, RTP4, RUNX3, S100A5, SCFD1, SDS, SELL, SEPHS1, SERPINA10, SH2D6, SH3PXD2A, SHOX, SKIL, SLC25A34, SLC26A1, SLC38A10, SLC46A2, SLC52A1, SMCO3, SNRPF, SPACA5, SPMAP1, SPMIP1,
SRD5A2, SRGAP2, SSTR1, ST6GALNAC2, STAG2, STING1, STRC, SUSD4, SYCP2L, TAGLN, TAS2R1, TENT5C, TFG, TGM6, TLN1, TMEM204, TMEM238L, TMEM259, TNFRSF19, TREH, TRIP12, TRPM1, TRPM5, TRUB2, TSNAXIP1,
TTC36, TTLL10, TWIST1, UPK3B, VSTM2B, WNT16, WNT4, WNT5A, XRCC3, ZACN, ZFP92, ZNF471
